Organism: Homo sapiens
Source: Harmonizome dataset LINCS L1000 CMAP Chemical Perturbation Consensus Signatures
Set type: small molecule perturbation
Association: gene-small molecule associations by differential expression of gene following small molecule perturbation
Measurement: gene expression by L1000 assay

Increased expression (5):
INHA CANT1 SPINK4 MOBP MOG

Decreased expression (4):
SLC35F2 FIS1 CALCB PRDX2

Set: nifenazone
